Validation Cone-Enriched Retinal Organoids GSE119274 1
Homo sapiens, Enrichr library RNAseq Automatic GEO Signatures Human

Study: GSE119274
Set type: genes differentially expressed between conditions of a GEO RNA-seq study

Up-regulated or higher (250):
AC011043.2, AC011841.1, ACADM, ACAN, ACOT7, ACTA2, ADAM23, ADAMTS16, AIRIM, AKT1S1, ALDH16A1, ANKHD1-EIF4EBP3, ANKRD1, ANKRD40, ANXA3, AQR, ARMCX2, ARSB, ARSI, ASMTL, ATP5MF, B4GALT5, BAG4, BAK1, BEGAIN,
BMAL2, BRCC3, C5orf34, CALD1, CCDC15, CDH13, CDH8, CENPP, CEP68, CHCHD4, CHLSN, CLIC4, CLSTN2, CNN1, COL12A1, COQ2, CPSF2, CPVL, CRK, CYB5B, CYP19A1, CYP4A22, DAG1, DAPP1, DAXX,
DCUN1D4, DDX31, DENND10, DHX33, DMP1, DNAJC15, DPPA4, EID2, ENO4, EPOP, EXT1, FABP3, FAM110B, FARSB, FEZF1, FIBP, FIRRM, FOXG1, G6PC3, GARS1, GART, GBX1, GCSH, GDE1, GEMIN5,
GLDC, GLIPR1, GMFB, GNL3L, GPATCH4, GPC3, GPR19, GREM1, GSTCD, GSTM3P1, GTF3C2, H2BC9, HACD1, HBEGF, HCRT, HDC, HMBS, HOMER1, IDI1, IFRD2, IGF2R, INIP, JPH2, KANK2, KBTBD8,
KCTD9, KDM8, KIAA0586, KLHL2, KLRA1P, KMO, KRAS, KRT18, LAMP1, LASP1, LETM1, LIMS2, LIN28A, LIN52, LRRC8D, LYAR, M6PR, MAMDC2, MAN1A2, MATN3, MBIP, MDN1, MED20, MED22, METTL13,
METTL3, MGA, MGST1, MIR1915HG, MLH1, MME, MRPL13, MRPL37, MRPS9, MTHFD1L, MVD, MVK, MYL9, NACC1, NANS, NAV1, NDUFS6, NEXN, NHSL2, NIF3L1, NOS2, NPPB, NR6A1, NSDHL, NSL1,
NUP43, NXPH2, ORC2, OSBPL11, PAPPA, PCSK5, PCTP, PCYT2, PDHB, PHF23, PI4K2A, PIK3R3, PLEKHG3, PLPBP, POLR1A, POLR1B, POLR2F, POLR3B, PPFIA1, PPP1R14C, PRKAG2, PSMC2, PSMD1, PSME3, PTPN14,
PYM1, RBBP8, RFX5, RFXAP, RGS5, RP11-364B14.3, SACK1B, SALL1, SALL2, SALL4, SAMD4B, SDC2, SELENOI, SGPL1, SIPA1L2, SLC20A2, SLC25A13, SLC26A2, SLC35A4, SLC38A12, SLC45A3, SLC7A1, SNAP23, SNX8, SOX13,
SOX3, SPPL2A, SRBD1, SRM, STAG1, STS, STYX, SUSD5, SWAP70, SYNJ2, TAF5, TAGLN, TCEAL9, TCERG1L, TCF7L2, TCOF1, TDP2, TEAD3, TEAD4, TEK, TIMM10, TMEM163, TMEM88, TPM1, TRIM55,
TRNT1, TSPAN12, TUBA5P, TUBD1, TYRO3, UCHL1, UGGT1, USB1, USP44, UTP20, UXS1, VAC14, VEPH1, VPS25, VWCE, WASHC5, WDCP, WDR4, WDR46, WDR77, WNT5B, ZMYM4, ZMYND8, ZNF331, ZNF518B

Down-regulated or lower (250):
ADAMTSL2, UNC79, CRELD1, AKR1C1, SPEG, GSTM2, RGS16, TNFRSF25, MINDY2, INSM2, BCHE, SLC22A17, MGARP, CDH7, FGF14, SSPOP, LCA5, CFAP96, SCNN1D, MBD5, NEXMIF, DOC2GP, P4HTM, NEIL1, PCDH10,
RORB, TMEM91, GOLGA6L5P, RAB11FIP4, ZNF385D, COL7A1, DNAI1, OR13E1P, GRIA2, PTGFR, DENND1C, RASGRF1, DCC, SLITRK2, HES7, XKR7, H2AC6, FSCN2, PKD1, CAPRIN2, PLEKHA2, IL7R, RAB6B, CAMK4, COL20A1,
COL23A1, NEUROD1, CNTN1, TLE2, EPHA5, SLC22A15, LRCH4, GIPR, PDZRN3, PRMT8, MNMIP1, TRH, PLOD2, ZHX2, CRACR2B, ARHGEF4, NHLH2, C1QTNF4, HERPUD1, CPEB2, NRG1, PCP4L1, EPB41L3, OLFM3, PFKP,
MTARC2, DKK3, PDIA2, MYT1, TRIM73, MROH6, STAMBPL1, MAPK13, GADD45A, DRD2, SRCIN1, GPR153, CCDC181, RGS7BP, FBXL20, PODN, CUBN, MAMDC4, THSD7A, CRB1, IER5, CACNA1E, INSYN2A, PLEKHA6, LUZP2,
DOC2B, LOXL4, CPT1A, MAP6, PSD4, HGSNAT, MEGF10, JUN, TSPAN15, CPNE5, CCDC88B, RASD1, LINGO1, PLCB4, GOLGA8A, RP11-89K11.1, CSRNP3, SNX32, PDP1, FBXO24, EDIL3, IZUMO4, KIF12, PHLDA1, COL6A2,
DPH1, TSPOAP1, HDAC5, PRSS53, ADARB1, IL3RA, IL11RA, SPNS2, LNPK, SYT1, AKAP6, KMT2C, AF011889.5, FGF11, ADHFE1, KLHL35, NRN1, DISP3, THSD7B, TENM1, STMN4, PKD1P6, EPHA3, FGD4, TBX6,
BSN, UQCRHL, IDUA, LRRC4C, RDH10, CREG2, ST8SIA3, SEMA6D, CATSPERG, ZSCAN18, ATG16L2, DMTN, PAN2, DNAJC12, MYO15A, DNM1P51, CACNA2D3, OLFM1, SCGB1C2, CRYBG3, OCEL1, PDE4C, ANK2, ZNF385C, THRB,
HIF3A, FRMD4B, TCP10L, FAN1, UBE2Q2P1, LMTK3, CBX4, CEP85L, RHOBTB3, PEAK1, RGPD2, ANKRD20A1, CADM2, ARHGDIG, CDKL2, TM2D1, FBXO17, MLLT6, NPHS1, DOK5, INA, SCARB2, MYO16, REEP1, CCDC154,
A1BG, LMBRD1, SYT4, CSPG4P11, NDRG4, SYNPR, CERKL, ADAMTS4, FHIP1A, HID1, OBSCN-AS1, CDR1, GAS2L2, CRYL1, GPM6A, ABCA3, SRGAP1, PCDH8, PRDM8, ELFN2, RBM11, HEMK1, ITPRID2, ARPP21, KIF5A,
SCN3A, RP11-632K20.7, RAMP2, ZNF204P, CEP126, GRIK3, GOLGA8N, RASA4, KSR2, RNF152, PARP6, RASA4B, ANKH, SEZ6L, GRIK5, DCLK1, PREX1, HSPA12A, FSTL4, KCTD16, DNAJC27, HDAC9, PPFIA4, CDH23, BRINP2
